LJP009 A375 24H-PF-3758309-0.04
Homo sapiens, Enrichr library LINCS L1000 Chem Pert

Set type: genes differentially expressed after treatment with a drug or compound
Resource: https://clue.io/

Up-regulated or higher (63):
ADIRF, ANKRD10, BAG3, BLCAP, CCND1, CDKN1A, CHN1, CKB, CRABP1, CTTN, CYFIP2, DARS1, DHTKD1, DSG2, DSP, DSTN, ECHDC3, EEF1A2, F2RL1, FHL2, GLUD1, H1-2, H2AC6, H2BC12, H2BC12L,
H2BC4, H2BC5, H2BC6, H2BC7, H2BC9, H3C10, H4C8, HOXA5, IDS, MAPKAPK2, MICAL1, MT2A, NPTN, PDLIM1, PEG10, PGGHG, PHLDA2, POSTN, PPP1R3C, RGS2, RIOK3, RNF11, RPS27L, RPS4Y1, SESN1,
SLC16A6, SLC67A1, STK26, SVIL, TBX3, TGFBR3, TMEM158, TP53, TSPAN13, TUBB2A, TXN, VCAN, YES1

Down-regulated or lower (67):
- AKR1C2 (aldo-keto reductase family 1 member C2)
- ALOX5AP (arachidonate 5-lipoxygenase activating protein)
- AUTS2 (activator of transcription and developmental regulator AUTS2)
- C3 (complement C3)
- C6orf62 (chromosome 6 open reading frame 62)
- CCND2 (cyclin D2)
- CDH11 (cadherin 11)
- CILP (cartilage intermediate layer protein)
- CPA3 (carboxypeptidase A3)
- CPM (carboxypeptidase M)
- CRTAP (cartilage associated protein)
- CTSH (cathepsin H)
- CYTIP (cytohesin 1 interacting protein)
- DCN (decorin)
- DDIT4 (DNA damage inducible transcript 4)
- DMAC2L (distal membrane arm assembly component 2 like)
- DPT (dermatopontin)
- EGFR (epidermal growth factor receptor)
- EIF2S3 (eukaryotic translation initiation factor 2 subunit gamma)
- ENPP2 (ectonucleotide pyrophosphatase/phosphodiesterase 2)
- FBN1 (fibrillin 1)
- FCER1A (Fc epsilon receptor Ia)
- FILIP1L (filamin A interacting protein 1 like)
- FN1 (fibronectin 1)
- FSCN1 (fascin actin-bundling protein 1)
- GCLM (glutamate-cysteine ligase modifier subunit)
- GRWD1 (glutamate rich WD repeat containing 1)
- GUSB (glucuronidase beta)
- H4C3 (H4 clustered histone 3)
- HCAR3 (hydroxycarboxylic acid receptor 3)
- HLA-DQA1 (major histocompatibility complex, class II, DQ alpha 1)
- HSPA8 (heat shock protein family A (Hsp70) member 8)
- IL1R2 (interleukin 1 receptor type 2)
- ITGB1BP1 (integrin subunit beta 1 binding protein 1)
- KCTD12 (potassium channel tetramerization domain containing 12)
- KHDRBS3 (KH RNA binding domain containing, signal transduction associated 3)
- KLK10 (kallikrein related peptidase 10)
- KRT17 (keratin 17)
- KRT6B (keratin 6B)
- LGR5 (leucine rich repeat containing G protein-coupled receptor 5)
- LMO4 (LIM domain only 4)
- LRRC17 (leucine rich repeat containing 17)
- LTF (lactotransferrin)
- LYPLA1 (lysophospholipase 1)
- MLLT11 (MLLT11 transcription factor 7 cofactor)
- NIBAN1 (niban apoptosis regulator 1)
- NPM1 (nucleophosmin 1)
- PAN2 (poly(A) specific ribonuclease subunit PAN2)
- PBX2 (PBX homeobox 2)
- POLE2 (DNA polymerase epsilon 2, accessory subunit)
- PPIE (peptidylprolyl isomerase E)
- PRKCH (protein kinase C eta)
- RBP1 (retinol binding protein 1)
- RGS1 (regulator of G protein signaling 1)
- SERPINF1 (serpin family F member 1)
- SFRP4 (secreted frizzled related protein 4)
- SMC4 (structural maintenance of chromosomes 4)
- SORL1 (sortilin related receptor 1)
- SPRR1B (small proline rich protein 1B)
- SRGN (serglycin)
- STMN1 (stathmin 1)
- TMPO (thymopoietin)
- TOP2A (DNA topoisomerase II alpha)
- TRIM16 (tripartite motif containing 16)
- VGLL4 (vestigial like family member 4)
- XIST (X inactive specific transcript)
- YWHAE (tyrosine 3-monooxygenase/tryptophan 5-monooxygenase activation protein epsilon)
